Organism: Homo sapiens
Source: Enrichr library LINCS L1000 Chem Pert
Set type: genes differentially expressed after treatment with a drug or compound
Resource: https://clue.io/

Up-regulated or higher (49):
VAMP2, SLC29A1, MAGOHB, COL4A3, KIR3DL1, LMO4, DBI, PPP1R14B, PLXNA1, CYP2C9, KCNS3, SLC30A10, IKZF1, ATP2B2, IL6ST, RPL18, RASA1, NFIB, KAZN, XBP1, EI24, SRPK3, MAMLD1, KDM4A, PLPBP,
JPT2, ITGA4, ACAN, RBMS1, RFPL2, ALDH1L1, GJD2, CRTAP, PLEKHA6, RAB3GAP1, YIPF1, ASRGL1, WASHC3, SOS2, GJB3, AMDHD2, NPRL3, ATP2B3, FUBP1, YME1L1, XRCC4, AASS, FBXO24, XPNPEP1

Down-regulated or lower (30):
AQP1, ARHGAP25, ATP6V0A2, ATXN10, AURKA, B4GALT7, CALM1, CASP10, CDC14B, CDK10, CEP135, CEP57, CLDN7, DDX28, ECEL1, EMC7, ENPP1, ERG, GRWD1, IDH2, IGFBP2, IL1R1, KDELR2, MTMR7, NOS3,
PDE4DIP, PDIA6, PHKB, REEP4, TOX4

Gene set: CPC003 HCC515 24H-su 5416-10.0
